# MYOZ1

Organism: Homo sapiens
Source: Harmonizome dataset CM4AI KOLF21J CRISPRi Gene Perturbation Atlas
Set type: gene perturbation
Association: gene-gene perturbation associations by differential expression of gene A following perturbation of gene B
Measurement: gene expression by RNA-seq

myozenin 1. The protein encoded by this gene is primarily expressed in the skeletal muscle, and belongs to the myozenin family. Members of this family function as calcineurin-interacting proteins that help tether calcineurin to the sarcomere of cardiac and skeletal muscle. They play an important role in modulation of calcineurin signaling. [provided by RefSeq, Apr 2012] (NCBI Entrez Gene Database, 58529)

Increased expression (259):
SLC6A4, DUSP15, LRRC55, KCNJ4, FETUB, NFAM1, TLX2, NEU4, FAM86B2, GYPE, MFAP5, UNC45B, OR10A4, MYBPC3, OSGIN1, ZSCAN5B, SCG2, RXFP2, SLC46A3, CD1C, CYP2E1, ADRB2, MUC6, GLUD2, SLC35G5,
PKP1, ANKRD34A, FAM221B, MPL, PRDM12, CAPS, VCX, SP5, ASNS, TNFSF4, ITIH6, ITIH3, NMUR2, PRDM1, DIO3, MMP20, OXT, CYP4F12, BAAT, HPGD, TDRD6, MROH2B, LCN12, RGPD4, KCNE2,
PLK5, S100A1, SPINK14, PNLDC1, SPATA31G1, HAO2, KY, AANAT, SCEL, ACER1, PLN, DNAAF1, KRT86, FOXN4, BDKRB2, LY6K, SQOR, CFAP65, LORICRIN, SPMIP10, LITAFD, LRRC8C-DT, MAP3K4-AS1, CTXND1, SMIM31,
LY6L, MEIOSIN, CFAP100, KASH5, CALHM5, C15orf62, MROH5, SCRG1, SECTM1, ELAVL4, ERAS, PRB1, ZNF98, NTRK2, PLVAP, HMGCLL1, LDHD, NAPSA, PCDHA8, PTPRQ, HPR, WNT9B, GPR84, PLB1, SBSN,
S100G, GLP2R, KLRF1, TLR4, TMEM235, ANXA10, CD48, HTR6, PLGLB2, EBF4, KCNK3, DNAJB13, LHX2, CNTF, NOG, DAW1, GRIN1, OR56A1, CTSS, A3GALT2, RPA4, ACKR2, TMIGD3, HSPB7, CMTM2,
CCNI2, KRT14, CASS4, C16orf78, MBOAT4, PCDHGB1, LCT, HSD17B13, PLA1A, CATIP, GFRAL, DCDC2B, FBXO40, FBXO47, CALR3, EGR3, TEX12, CFAP47, CCL15, IFITM5, KLHL6, PIH1D2, AQP7, HHLA2, SAMD5,
CRYBB3, AKNAD1, GPR62, C22orf42, PCDHGA4, SIDT1, NUTM2F, TEX38, CYP3A43, GALP, CYP4B1, TTC36, ADAM29, MRGPRX3, GOLGA8N, DBH, IL17B, ANKRD30B, OR6B1, VPREB3, LPA, CD226, SPINT4, FXYD3, CHTF8,
EPO, MST1, CHRM1, SRD5A2, OR14A16, NR1D1, ZBED6, CYP2D6, PTCRA, GPR150, FOXP3, SOST, OR13G1, CYP17A1, ST8SIA4, ASCL3, KCNH6, CCDC178, ACY1, TRPV4, MFAP1, PRR14, ATG4A, TSLIG3C, REEP6,
ZNF527, SVEP1, TNNI3K, UPK1A, CD53, ZBTB7C, SLC26A3, FAM241B, SLC41A1, CD276, CEP104, ZNF398, WTAP, CCDC93, DGKA, RFX8, FOXJ3, C19orf73, ZDHHC18, GMPR, SCN1A, ADGRG2, THRA, LGALS9, ZCCHC8,
RBM4, RWDD2A, DNAH14, TMEM94, MFSD1, ECHDC1, IL3RA, ZNF324B, RAD9B, RASA1, TNKS2, C1QTNF2, SLC6A3, CENPK, CDK12, CD163L1, L3MBTL4, RAI14, NSMCE4A, PAM16, NCKAP1, LCK, NF2, CPNE2, RBFOX1,
CILK1, DNAJC30, PTCHD1, RYBP, SUGT1, FANCI, TCF12, FXYD6, IGFBP4

Decreased expression (121):
ZNF563 GFRA3 C22orf15 PLIN4 SCN2A ZNF491 CRTAC1 DXO TXLNB ALDH3B1 HSPB2 PRSS50 TOMM20L TMEM82 IL17C IL17D CPB2 HSD3B7 AGBL4 FRMD1 SGPP2 KCNJ12 HCLS1 KIRREL2 C1QL2
TRABD2A FLRT3 ADAP1 CTSO MEIS1 CFAP119 DENND2D ACP4 ABCC11 INSM1 GAGE10 MTMR11 SPEF2 ABHD15 PRDM7 ALOX12 H1-1 FHIP2B C19orf18 DLL1 APCDD1L CAPN6 MTCH1 F3 XKR7
WNT5A KCTD19 CPXM1 ITLN2 FGF1 DNAL4 SIRT2 SLC25A19 CPN1 GALNT4 RTKN2 PRR12 CYP4X1 H1-10 EPN1 MYBL2 ZNF69 ZNF282 GFOD1 HEXIM2 ARPC1B RPS6KC1 C16orf95 MRC2 CSNK1A1
SEMA3B MORN3 IKZF1 UBE2D3 AARS1 SAR1B RIN3 ACHE ZNF230 IFT122 SIRAL1 PLD2 ENHO DEPTOR LAMC3 TGFB2 LINC02560 SYBU COPS2 CCDC13 GIPC2 TP53 MRPL17 UVSSA RND3
SNRNP25 SLC25A29 RPL6 LDLRAP1 KCMF1 ZNF426 PLSCR3 CDIP1 RASL10B IFTAP NKAIN2 C9orf85 KLF16 FRA10AC1 COL24A1 CEP170B CACNA1C CLEC2L DBN1 SLC15A2 TXNDC17
